Organism: Homo sapiens
Source: CM4AI KOLF21J CRISPRi Gene Perturbation Atlas, Harmonizome

Up-regulated genes (234):
KCNA6, ATG4A, SLC25A36, TNFRSF19, PHYHIPL, SLC7A9, CDHR5, POSTN, TTC9, PTH, RRAGC, CCR9, OVCH1, CGB7, BTG3, HEBP2, SEL1L2, HHIPL2, EPHA3, EIF2S3B, TOX3, MROH6, IFNK, PADI3, PI16,
CCER2, LEP, SCRG1, SAFB, FCN1, OR52I2, KCNJ15, TCF21, MSL1, ITIH6, FUT6, ACOT12, RIMOC1, HEATR9, CAMK1G, UCP1, ALX1, ANGPTL5, MUC1, KIF19, SPAG6, MBNL1, OR8D4, MYH2, KCNJ9,
PITX2, TGM7, GJD3, BSND, CCDC78, MAP3K19, PABPC1, ATG16L1, MIPEP, TSPAN16, TTBK1, IL17B, KNCN, SMYD5, CFAP126, CABCOCO1, USP17L7, NDUFA13, EPO, PDE1B, RNF141, SLC28A1, TSPYL6, NANOGNB, CEACAM8,
ABHD15, THTPA, SAG, SP140, PRAP1, AARD, PRELID3B, ZNF76, C11orf87, TAS2R19, BAHD1, UGT1A8, SDR16C5, ITPRID1, ILRUN, TXNDC8, PRSS36, GOLM2, MEX3A, TMEM204, CREB3L3, STX11, PERM1, SEPTIN6, PUS3,
PCNA, TNFSF9, FNDC9, CCL17, APOD, ABCA9, SLC7A13, SHOX2, DHX37, ZC3H11D, TAS2R31, MEIOSIN, KLF8, SLC52A1, GFRAL, APBB1IP, GPBAR1, ACOX2, ODAPH, JHY, SMKR1, MCTS2, NXPH4, CD8A, ABCG5,
GMNC, NPIPA8, ADGRE3, PTMA, PDF, C1QL3, SLAIN1, HPGDS, SCN10A, BTG4, SPI1, LRRTM2, NRSN1, NYX, LRRC31, DNAI2, GGN, UPK1B, OLFML1, ADTRP, CSAG1, NPAP1, TPH2, FBLN7, P2RX3,
CROCC2, NFKBID, CLEC9A, AKR7A3, ALDOB, G0S2, TTC16, VGLL2, TMPPE, HTR3E, GPR68, COL6A5, CCDC124, ISLR2, PDZD9, PSCA, UNC5A, UPK3BL2, PRDM7, DOCK2, SLC22A11, EPHX4, DLL4, HTR3A, SLC38A3,
SLFN13, DIRAS2, SLC26A7, SLC36A2, PCDHA13, LPXN, GUCY1A1, TAS2R46, PNLDC1, CXCR6, GLB1L, ABHD1, TMPRSS7, CACNA2D4, PKP1, HLA-DPA1, AIG1, PROZ, TNFSF4, SLC45A4, MEOX2, NIPSNAP3A, PCDHGB2, KRTAP2-3, SH2D6,
SLITRK3, AQP4, NLRP9, TLR2, PRRT1B, CTSS, ZNF705D, MYL3, SNX9, OR13C3, GPT, CXCL2, SPRY3, N4BP1, DXO, NBPF8, C6orf163, KLHL6, CNR2, MPPED1, TMEM190, BRSK2, MUC5B, TMEM121, TBX22,
RIMBP2, CIB3, RGS2, ABHD16B, CABP1, DGAT1, NAT16, DNAI1, DHRS13

Silenced gene: ATRN
